Furan-24 mg/kg in Corn Oil-Rat-Kidney-1d
Rattus norvegicus, Enrichr library DrugMatrix

Set type: genes differentially expressed in rat or human cells and tissues after a compound
Resource: https://ntp.niehs.nih.gov/drugmatrix/

Up-regulated or higher (269):
Aadat, Abca2, Abcb10, Acaa2, Acadl, Acox1, Acss2, Adtrp, Ahcy, Akr1a1, Akr7a3, Akt1, Aldh6a1, Ammecr1l, Ankrd13c, Anpep, Arf4, Arhgap27, Arhgef18, Arl2bp, Arl8b, Atp5f1c, Atp6ap2, Atp6v1h, Baat,
Banf1, Bcap31, Bri3, C13h1orf116, C1qa, C1qb, C1qc, Canx, Capn15, Ccng1, Ccni, Cd74, Cdh1, Cela1, Chchd3, Chchd4, Chmp5, Clta, Cltc, Cops2, Cops4, Cp, Cryz, Cs, Cstb,
Ctbp1, Cth, Ctsf, Ctsh, Cubn, Cxcl12, Cxcl16, Cyb5a, Dcn, Dhrs11, Dhtkd1, Diaph1, Dlat, Dnaja2, Dnttip2, Dpp4, Dpp7, Ece1, Egf, Egln1, Ehhadh, Ei24, Ephx1, Ephx2, Ergic1,
Esd, Ethe1, Etnk1, Ezr, Fam120a, Fam20c, Farsb, Fat1, Fbl, Fbxo22, Fcho2, Fth1, G6pc1, Gatad1, Gbe1, Glb1, Glod5, Glul, Glyatl2, Gspt1, Gsta2, Gstp1, Gstt3, Hbp1, Hdac6,
HIAT1, Hibadh, Hk1, Hmga2, Hnrnpk, Hspe1, Id3, Immt, Inhbe, Inmt, Ip6k1, Irf7, Irf9, Itgb1, Itm2c, Ivd, Kansl3, Kcna2, Kdelr1, Kiaa1191, Pnp, Kmo, Krcc1, Lamtor2, Lcp1,
Ldhb, Lgals3bp, Lhpp, LOC100910973, LOC103690178, LOC690109, Lrpap1, Lsm14a, Lyplal1, Lyz2, Map4k3, Marchf6, Mfn2, Mgat3, Mgp, Mgst1, Mier1, Mif, Mmp2, Mpp1, Mrps35, Mrps7, Msl1, Mtch2, Myh9,
Ndfip1, Ndufa5, Ndufb11, Nek9, Nfe2l2, Nherf1, Nlgn2, Nnt, Nptxr, Nr0b2, Nudt4, Oas1k, Osgin1, Pabir1, Pan3, Pck1, Pecr, Perp, Pgk1, Plec, Plpbp, Pnpla2, Popdc2, Ppp1cb, Ppp1r1a,
Ppp2cb, Prss8, Psmb10, Psmb4, Psme2, Ptcd3, Pxmp2, Pxmp4, Pyroxd2, Rab11b, Rab5if, Rad23b, Ran, Rarres2, Rbbp6, Rbis, Rbp1, Rere, Retsat, Rexo4, Rfk, Rhoa, Rida, Rnf10, Rnf128,
Rnf5, Rnpep, Rpl21, Rpl6, Rps11, Rps19, Rps8, Rpsa, RT1-Da, RT1-DMb, Rtl8a, Sccpdh, Sdcbp, Sdf2l1, Secisbp2l, Selenop, Serping1, Slc25a25, Slc2a5, Slc38a2, Slc38a3, Slc39a8, Slc3a1, Slc6a8, Snn,
Snw1, Snx3, Son, Sorbs1, Sostdc1, Spp1, Ssr2, Stt3b, Sypl1, Tacr1, Tagln2, Tcp1, Tdrd7, Tfrc, Thada, Timm10, Tln1, Tmed10, Tmed2, Tmem252, Tns1, Tsen34, Txn1, Tyrobp, Uba2,
Ubl3, UGT1A6, Uqcrh, Use1, Uso1, Usp18, Uty, Vdac2, Vdac3, Vegfa, Vps51, Wbp2, Wdr12, Wsb2, Xpo1, Ybx3, Zfc3h1, Zfp36l2, Zfx

Down-regulated or lower (331):
Ddx6, Rps3a, Stmn1, Cisd3, Vapb, Dao, Stmp1, Tsc22d1, Fbxo9, Sert1, Fbp1, Pdzk1ip1, Hadh, Emc3, Rab3ip, Pkig, Mcee, Pth2r, Rin2, Mrpl42, Usp5, Fibp, Fmo1, Eif3h, Trappc6a,
Igfbp3, Psmb3, Sumo3, Ltbp4, Ppp1cc, Prodh2, Nedd8, Taf11, Ndufb7, Rps6, Tmem150a, Espn, Dph3, Adipor2, Cyp2e1, Bend5, Slc19a1, Trim35, Sdhb, Rpl23, Sdhd, Rpl32, Sox18, Rps17, Guk1,
Ndufs7, Umod, Copz1, Slc25a10, Klk1b3, Pah, Gatm, Id2, Fh, Nlrp6, Rheb, Slc27a2, Slc29a3, Dek, Pccb, Atp5mc1, Gnptg, Fahd2a, Cox7b, Fads1, Cox7a2l, Pmpca, Samm50, Nrep, Mrpl17,
Dcxr, Ltap1, Zfp36l1, Atp6v1a, Slc3a2, Exosc4, Ubl4a, Dio1, Wdfy1, Pfdn5, Dram2, Erp29, Hsbp1, Sfrp2, Ptprj, Dynll1, Cmbl, Etf1, Slc22a1, Ap2m1, Dstn, Tpt1, Sae1, Sar1b, Ncbp1,
Rpl10, Mpst, Swi5, Crtap, H1f0, Pacc1, Igsf11, Taldo1, Pdia3, Galnt11, Scnm1, Btf3, Mrfap1, Iah1, Nedd4, Aifm1, Upb1, Tprg1l, Ptgds, Cwc27, Cd63, Fn3k, Ppp2r1b, Mrpl27, Spp2,
Cox5a, Ldha, Wfdc2, Cdc42, Nit1, Anxa1, Hspa8, Vps25, Lrpprc, Dmgdh, Sat2, Fahd1, C1h11orf58, Thnsl2, Atp5pb, Calml4, Mrps24, Psph, Lamtor1, Plpp3, Comt, Tagln, Raly, Bkgd, Abhd14b,
Glmp, Add3, Ndufb8, Smad5, RGD1565157, Epcam, Amacr, G0s2, Bckdhb, Krt7, Ak3, Pts, Ccdc17, Psmc1, Tle5, Sesn1, Araf, Apcs, Slc7a7, Pitpnb, Acat1, Pgap6, Abhd14a, Igfbp5, Mpc1,
Atp5mc3, Bach1, Sc5d, Hao2, Fhl1, Slc25a45, Pllp, Plekhb2, Nat8f3, Acad8, Dst, Fbxw5, Fuom, Osbpl9, Bex3, Kifc1, Cndp1, Rbm8a, Msmo1, Gsta3, Acta2, Clybl, Gclm, Apoe, Hsd11b2,
Ccdc47, Calm3, Bola1, Pcbp1, Coprs, Tgoln2, Csde1, Vkorc1, Vrk3, Coq7, Fmo3, Aqp7, Gucy1b2, Cuta, Mrpl18, Uckl1, Prdx2, Calm2, Ddc, Acsm2, Ndufa3, Tff3, Herpud1, Ivns1abp, Idh3g,
Xylb, Fam111a, Fbln5, Rangrf, Atp1b1, Rpl39, Ybx1, Ccdc12, Dgkg, Tceal9, Tmem256, Defb1, Ola1, Ggh, Dennd1a, Rps10, C18h18orf32, Msrb1, Khk, St3gal6, Cisd1, Agxt2, Prdx1, Camk1, Tmem51,
Rpl12, Lactb2, Slco1a1, Gadd45a, Nudt16l1, Tbca, Tmem50a, Gnb1, Acadm, Ndufb5, Nme3, Ssna1, Avpr2, Cops9, Mrps25, Ndufaf8, Psmd4, Npc2, C20h6orf136, Atp5f1a, Ccs, Atp5mc2, Slc4a4, RGD1561181, Slc37a4,
Dusp7, Pgam1, Grhpr, Odc1, Polr2g, Uap1l1, Pdcd6ip, Calb1, Cpne3, Eln, Rab11a, Slc22a2, Gng13, Itpa, Entpd4, Cltrn, Arl1, Eef1b2, Spag9, RGD1565889, Nsmce1, Lrp2, Gpx3, Atp5po, Furin,
Anapc2, Anapc11, Crym, Trappc1, Sparc, Eif3a, Armc10, Sod1, Cotl1, Ces1c, Ren, Sult1c2a, Tgm2, Cdkn2c, Rack1, Cycs, Enpep, Ndrg1, Tmlhe, Csad, Ehd1, Tmem222, Polr2i, Acsl4, Slc25a3,
Ndufa10l1, Shmt2, Mtarc2, Rnaset2, Srsf5, Slc22a18
